Darolutamide_SW 1271
Homo sapiens, Harmonizome dataset Tahoe Therapeutics Tahoe 100M Perturbation Atlas

Darolutamide perturbation in SW 1271 cell line (Tahoe Therapeutics)

Set type: drug perturbation
Association: gene-drug perturbation associations by differential expression of gene following drug perturbation
Measurement: gene expression by RNA-seq

Increased expression (100):
HSP90AA1, VIM, HNRNPH1, NAP1L1, TPX2, TOP2A, NPM1, HNRNPA2B1, HNRNPU, CENPF, SMC4, SMYD3, RPS3, TPI1, CSNK1A1, ARL6IP1, RPL23, PPP1R12A, TAF1D, ECT2, NUP58, KIF5B, RPLP0, GNAS, RPL12,
NUCKS1, CALR, SET, MYH9, PRRC2C, TMSB10, RPL7, RNF145, IL6ST, HMGB2, NAMPT, PPP6R3, ARHGAP5, RACK1, EIF4A1, INTS6, MIS18BP1, SDC4, YWHAE, XPO1, PUM2, NR4A3, BRD2, CANX, TRA2A,
CALU, CSDE1, LCORL, AP2B1, TUBA1B, PALM2AKAP2, YME1L1, HSPA8, PGK1, SKP1, MKI67, MBNL1, YAP1, BZW1, CEP250, TBL1XR1, BICD1, AHNAK, GSK3B, RPS17, OGA, RDX, STAU1, TXNRD1, TOP2B,
RAD21, RBM39, GBE1, NAP1L4, C6orf62, CXCL8, COPB1, PTMA, RPS12, APLP2, KDM3A, ANLN, DCAF7, PDE4D, RPS8, MED13L, EHBP1, HSP90AB1, BIRC3, KIF4A, RPS20, DYNC1LI2, PTPN1, NR1D2, RPL36

Decreased expression (100):
FNDC3B, PLOD2, IGFBP3, ESYT2, ITGA2, ANGPTL4, IGF2, NDRG1, MACF1, ERO1A, UACA, NR3C1, ZC3HAV1, IGF2BP2, DNER, EFNA5, SERPINE2, IGF2BP3, RIGI, MYO9B, BMPR2, AKAP12, P4HA1, MAP4K4, ATXN1,
MARK3, CAPRIN2, FMNL2, UGCG, TANC2, ZMYND8, FNIP1, SETD5, GAPDH, MAP1B, PHLDA1, SIPA1L3, FLNB, HILPDA, ASPH, KCNMA1, SPATS2L, NALCN, GPC5, ANKRD12, TPT1, ERBIN, PPP4R4, ERC2, BPTF,
LDHA, DERA, PDGFA, RERE, SASH1, DGKH, N4BP2L2, SLCO4A1, NPAS2, EGFR, NCOR2, SEMA3A, FNDC3A, UBE2E2, GPRC5A, EGR1, RBMS1, TNFAIP3, PRKCA, FN1, KIAA1671, APBB2, REV3L, UBR4, MTHFD1L,
TENT2, ARHGEF28, BRWD1, ETS1, FOSL1, NHSL1, WARS1, PAWR, JUN, RIN2, PTK2, ITGB5, ITGAV, DENND1A, DGKD, MAP4, ITGB4, CPNE8, MAPK1IP1L, CAMK4, SPNS1, NEDD4, YEATS2, TRAM2, PRKRIP1
